# GSE48812 0 V 10 SULFORAPHANE HUMAN

Organism: Homo sapiens
Source: Enrichr library RummaGEO DrugPerturbations 2025
Set type: genes differentially expressed after treatment with a drug or compound
Resource: https://rummageo.com/

Up-regulated or higher (971):
AAGAB, ABCB6, ABCC1, ABCF1, ABHD2, ABHD3, ABHD4, ABL2, ABRAXAS2, ACBD5, ACHE, ACO1, ACP2, ACSL1, ACSL4, ACTN1, ACVR1, ADAM17, ADGRA3, ADIPOR1, ADM, ADPGK, ADSS2, AFG3L2, AFMID,
AFTPH, AGFG1, AGO2, AGPAT5, AHSA1, AIFM2, AIRIM, AJUBA, AK2, AK4, AKIRIN1, AKIRIN2, AKR1B1, AKR1B10, AKR1C1, AKR1C2, AKR1C3, ALAS1, ALDH3A1, ALG10B, ALG5, AMFR, AMIGO2, AMMECR1L, AMOTL2,
ANGEL1, ANGPTL4, ANKEF1, ANKLE2, ANKRD1, ANKRD13C, ANKZF1, APLN, APMAP, APTX, ARF4, ARID3A, ARIH2, ARMC10, ASXL1, ATAD1, ATF4, ATG12, ATOH8, ATP13A3, ATP1B1, ATP1B3, ATP2A2, ATP6AP1, ATP6V0B,
ATP6V1A, ATP6V1C1, ATP6V1D, ATP6V1E1, ATP6V1G1, ATP7A, ATP8B1, ATPSCKMT, ATXN1, ATXN2, AURKA, AVEN, AZIN1, B4GALNT1, B4GALT1, BAMBI, BCDIN3D, BCL11B, BCL2L2, BEND4, BID, BIRC2, BIRC5, BLCAP, BLOC1S2,
BMF, BNIP3, BPNT2, BRD2, BRF2, BRIX1, BRSK1, BTN2A1, BYSL, BZW2, C2CD2L, C2CD3, C8orf33, CAB39L, CABYR, CACHD1, CACYBP, CALU, CAMLG, CANX, CAP1, CBR1, CBX5, CCDC137, CCDC142,
CCDC32, CCDC86, CCNB1, CCNB2, CCNH, CCT3, CCT4, CCT5, CCT6A, CCT8, CD300LG, CD99L2, CDC25A, CDC42SE1, CDCA2, CDCA8, CDH2, CDK15, CDK8, CDPF1, CDR2, CDV3, CENATAC, CENPL, CEP20,
CEP55, CEP85, CEPT1, CERS2, CERS6, CFH, CGAS, CHCHD4, CHGA, CHORDC1, CHSY1, CIAO1, CIART, CKS1B, CKS2, CLCC1, CLCF1, CLCN4, CLIP1, CLN8, CMTR1, CNBP, CNRIP1, COA6, COASY,
COLGALT1, CORO1C, CPA4, CPSF6, CRCP, CREB3L4, CRIM1, CSGALNACT2, CSRNP1, CSRP1, CSTF3, CTSL, CXCR4, CYB5R1, CYP1A1, CYP4F11, CYP51A1, CYREN, DBF4B, DCAF5, DCP1A, DCTD, DDIAS, DDX10, DDX19A,
DDX24, DDX27, DDX56, DEGS1, DENND3, DENND5A, DERL1, DESI2, DFFA, DGKD, DGKE, DHCR24, DHDDS, DIABLO, DIO2, DIPK1A, DIPK2A, DKC1, DNAJA1, DNAJA2, DNAJA4, DNAJB1, DNAJB11, DNAJB2, DNAJB4,
DNAJB6, DNAJC1, DNAJC5, DNAJC7, DOCK10, DPF2, DR1, DRD4, DUSP12, DUSP14, DUSP3, DVL3, DYRK1A, E2F3, EAF1, EARS2, EDN1, EGF, EGFL7, EGLN1, EIF1, EIF1AD, EIF2B3, EIF2S1, EIF3D,
EIF3J, EIF4A1, EIF4EBP2, EIF4G1, ELL2, ELMO2, ELOA, ELOVL1, EMC1, EMC3, EMC7, EME1, EMG1, ENAH, ENO2, EPDR1, EPHX1, ERBIN, ERCC2, ERLIN2, ERN1, ERP44, ERRFI1, ESRP2, EXOSC2,
EXT1, EZR, FAF2, FAM135B, FAM162A, FAM174A, FAM177A1, FAM216A, FAM219A, FHL2, FKBP4, FLCN, FLNC, FNBP1, FNDC3B, FNTA, FOXA1, FOXO1, FRMD6, FSTL3, FTH1, FTL, FTSJ3, FUNDC2, FXR1,
FYTTD1, GABARAPL1, GATA2, GBA1, GBE1, GCLC, GCLM, GCNT2, GDF15, GDI1, GEMIN5, GGA2, GGCX, GLE1, GLRX3, GLS2, GLYR1, GNAQ, GNL2, GOLGA2, GOLT1A, GOSR2, GPATCH4, GPC1, GPN2,
GPR107, GPR176, GPRC5B, GRB2, GRPEL1, GRSF1, GSR, GTF2B, GTF2E1, GTF2H1, GTPBP4, GULP1, GYG1, H2BC11, H4C15, HACD2, HARBI1, HARS1, HCCS, HCN3, HEG1, HERC4, HIF1AN, HIRIP3, HJURP,
HKDC1, HLA-E, HMGXB3, HMMR, HMOX1, HSP90AA1, HSP90AB1, HSP90B1, HSPA14, HSPA4, HSPD1, HSPH1, HUS1, HYLS1, ICAM1, ID3, IDH3A, IFRD1, IGF2R, IKBIP, IKBKG, IL11, IL13RA1, IL18, IL6R,
IL7R, ILRUN, INHBB, INPP5B, IPMK, IQCB1, IQCJ, IQCJ-SCHIP1, IRAK2, IRGQ, IST1, ITGB5, JKAMP, JMJD6, JPT2, KCMF1, KCNC3, KCTD10, KCTD11, KCTD5, KCTD9, KDM2A, KDM3A, KIAA0232, KIF2C,
KIF3B, KIF4A, KIRREL1, KLHDC4, KLHL18, KLHL21, KNSTRN, KPNA3, KRCC1, KRI1, KRT7, KRT80, L3HYPDH, LACTB2, LAMA4, LAMP1, LARP1, LARP4, LARP4B, LBR, LEPROT, LEPROTL1, LHFPL2, LIG4, LIMS1,
LMAN2L, LMO7, LNPK, LOC112694756, LRP12, LRP8, LRRC8D, LRRC8E, LSG1, LTAP1, LTBR, LVRN, LYAR, LYN, M6PR, MACIR, MADD, MAFF, MAFG, MAFK, MALSU1, MAN2A2, MANBAL, MAP1LC3B, MAP2K1,
MAP3K14, MAP3K9, MAPRE1, MARCHF4, MBTPS2, MDC1, MED10, METAP1, METAP2, METTL16, MFN2, MFSD12, MGST1, MICA, MICB, MIGA1, MIMS1, MINPP1, MIX23, MLXIPL, MMAB, MMGT1, MOB3C, MOGS, MOSPD1,
MPG, MPZL1, MRPL45, MRPL49, MRPS35, MRTO4, MTCH1, MTMR1, MUSK, MXI1, MYCBP2, MYL12A, MYL12B, MYLK2, MYO1B, MYPN, NAA30, NAMPT, NAT10, NAT8, NAT9, NCAPG2, NCEH1, NCF2, NDEL1,
NDFIP2, NDRG1, NDUFAB1, NDUFAF4, NECAB3, NEDD4L, NEIL3, NEK9, NELFCD, NEXN, NFE2L1, NGLY1, NIFK, NIPA1, NKIRAS1, NLE1, NLRP2B, NOL10, NOL6, NOL7, NOLC1, NOP16, NPC1, NPTN, NQO1,
NR1D2, NT5C2, NT5C3A, NUB1, NUP58, NUS1, NXF1, NXNL1, OCLN, OLR1, OSBPL1A, OSGIN1, OSMR, OSTM1, OXA1L, OXSR1, P4HA1, P4HA2, PA2G4, PACC1, PAICS, PANX2, PCDHB16, PCYT1A, PDRG1,
PDSS1, PDXP, PEA15, PEX19, PEX26, PEX5, PFKFB3, PFKFB4, PFKM, PFKP, PGK1, PGM5, PGRMC1, PGRMC2, PHGDH, PHTF2, PIAS2, PICALM, PIGH, PIGY, PIP4K2A, PIP4K2C, PIP5K1A, PIR, PITHD1,
PKN2, PKNOX1, PKP4, PLD6, PLEKHB2, PLIN2, PLOD2, PMEPA1, PMS2, PNO1, PNPO, POFUT1, POFUT2, POLDIP2, POLE3, POLR1A, POLR1B, POLR1D, POLR1E, POLR2A, POLR2C, POLR3C, POLR3D, PPFIA4, PPIF,
PPME1, PPP1R10, PPP1R15A, PPP1R15B, PPP2CB, PPP2R1B, PPP2R5B, PPP3CA, PPP6C, PPT1, PRC1, PRDX1, PRDX5, PRELID3A, PRKACB, PRKAG1, PRKAR1B, PRMT5, PRNP, PRPF3, PSEN1, PSMA5, PSMB1, PSMC3IP, PSMD11,
PSMD14, PSME3, PSMG1, PSRC1, PTDSS1, PTGES3, PTGR1, PTPRG, PTRH2, PUDP, PUM3, PVR, PXDC1, PXK, PXMP2, PYURF, QSOX2, R3HCC1L, RAB10, RAB12, RAB21, RAB24, RAB32, RAB5IF, RAB8A,
RAD23B, RAD51C, RASSF1, RBM19, RBM24, RC3H2, RDH10, RDH11, REEP5, RELL2, RELT, REXO4, RFLNB, RGMB, RGS22, RHBDD1, RHEB, RINT1, RIOK2, RMDN3, RMND5A, RNASE3, RND3, RNF10, RNF103,
RNF113A, RNF114, RNF115, RNF121, RNF145, RNF146, RNF19A, RNF24, RNF4, RPAIN, RPL7L1, RRAGA, RRAS2, RRBP1, RRM2, RRN3, RRP36, RSL1D1, RTN4, RTP3, RUMY2, RUNDC1, RUNX1, RUSC2, RWDD2B,
RXYLT1, SACK1D, SAE1, SAR1A, SAR1B, SARNP, SAV1, SBDS, SCAF4, SDC4, SEC14L1, SEC14L3, SEC24C, SEC61A1, SEC63, SELENOI, SELENOS, SENP5, SERPINE1, SERTAD1, SETD7, SFT2D2, SFXN1, SH2D5, SH3RF1,
SHCBP1, SIAH2, SIK3, SKIL, SKP1, SLC12A4, SLC12A8, SLC16A3, SLC22A5, SLC25A17, SLC25A20, SLC25A38, SLC29A2, SLC2A1, SLC30A6, SLC35A2, SLC35E1, SLC35F2, SLC38A1, SLC39A11, SLC39A14, SLC39A6, SLC39A9, SLC3A2, SLC41A1,
SLC41A2, SLC49A4, SLC4A2, SLC6A6, SLC6A8, SLC7A11, SLC7A5, SLC7A6, SLPI, SMG5, SMG7, SMPD1, SNAPC1, SNAPC5, SNRPA1, SNX11, SNX19, SNX3, SOAT1, SOD1, SOS2, SPANXA2, SQSTM1, SRD5A1, SRGN,
SRP68, SRPRB, SRXN1, ST13, ST3GAL4, STARD7, STBD1, STC2, STIM1, STIP1, STK39, STOM, STT3A, STX12, STYK1, SUCLG1, SUPT5H, SUPT6H, SZT2, TAC4, TACC3, TACR1, TAF13, TALDO1, TATDN2,
TBL2, TBX3, TCP1, TCP11L1, TCTA, TENT4A, TERF1, TERF2, TEX10, TFAP2A, TFE3, TFRC, TGFB2, TIMM10B, TIMM17A, TIMM8A, TINAGL1, TKT, TLK2, TM2D1, TM9SF4, TMBIM1, TMBIM6, TMED2, TMED9,
TMEM120B, TMEM127, TMEM138, TMEM156, TMEM184A, TMEM185A, TMEM185B, TMEM208, TMEM209, TMEM214, TMEM260, TMEM38A, TMEM39A, TMEM41B, TMEM47, TMEM79, TMEM97, TMX2, TNFRSF10A, TNFRSF1A, TNRC6A, TOB1, TOR1B, TOX4, TPD52,
TPI1, TPM4, TPX2, TRAK1, TRAM1, TRAM2, TRIM16, TRIM4, TRIM54, TRIM69, TRIO, TRMT6, TRMT61A, TRMU, TSPAN3, TSPYL2, TSR1, TSR2, TTC13, TTC17, TTC4, TTI1, TUBA4A, TUFT1, TXLNG,
TXN2, TXNDC12, TXNDC5, TXNRD1, TYRO3, TYW1, U2AF1, UBAP2L, UBC, UBE2C, UBE2Q1, UBE2V1, UBE2V2, UBL4A, UGCG, UGDH, ULBP2, UMPS, UNC119B, UPF3B, UPP1, USO1, USP32, USP39, UTP11,
UTP14A, UTP4, UVRAG, VAPA, VCF1, VCP, VDAC1, VDAC2, VEGFA, VMP1, VOPP1, VPS37A, VTA1, WDR26, WDR43, WDR45B, WDR53, WDR62, WNT9A, WSB1, WSB2, WWC2, WWC3, XPNPEP1, XRRA1,
YAE1, YARS1, YBX3, YIPF6, YKT6, YRDC, YTHDF1, YWHAG, YY1AP1, ZC3H10, ZC3H8, ZCCHC4, ZDHHC7, ZDHHC9, ZFAND2A, ZFAND3, ZKSCAN2, ZKSCAN5, ZMPSTE24, ZNF14, ZNF142, ZNF160, ZNF175, ZNF197, ZNF2,
ZNF274, ZNF276, ZNF28, ZNF316, ZNF317, ZNF346, ZNF410, ZNF420, ZNF473, ZNF48, ZNF530, ZNF699, ZNF7, ZNF778, ZNF79, ZNHIT3, ZPR1, ZRANB1, ZSWIM6, ZSWIM9, ZXDB

Down-regulated or lower (1082):
DALRD3, SLC66A3, ADAMTS1, SHC4, S1PR1, AHNAK2, NPAS2, B2M, IMMT, EPB41L3, TCF19, SLC37A1, HEY1, C1QL4, SLC12A6, BLACAT1, ENG, SH3PXD2B, SLC30A1, CCDC68, RAP2B, SPAG16, WNT8B, TRIM5, OAS3,
MAML2, FRMD4A, OLFML3, ADGRF1, IFT52, KLHL23, CCNG1, ADD3, ITGA6, TRIM9, FASN, ALDH7A1, DOCK1, TNS4, BMP2, GLRX, MMP14, UBE2Q2, GSDMD, SPRY2, DSN1, IFI16, HCAR1, SCEL, TTC32,
CALM1, LGR4, ZFP36L1, RPS6KA2, DHDDS, ACACB, GSTK1, WSCD1, TBL1X, AP2A2, ITGA1, FZD8, MRPS35, SLC20A1, SPTSSB, PI4KA, OTULINL, PLEK2, ETV1, IQSEC1, TMEM74, AK5, CAND2, PABPC5, NBPF1,
LTBP1, DCAF11, C1orf21, MPZ, TNXB, TRMT10A, RBMXL1, PHLDA1, SOX7, TENM3, CHAC1, CCDC50, SCNN1B, PADI3, INHBA, WDFY1, ADCY1, SMARCD1, KLF12, BOD1, CREG2, SELENOP, SF3B3, STAT2, SUPT3H,
SSPN, CD47, IKBKE, DECR2, ENPP1, PPP3CB, GSTT1, ZFYVE28, MAL2, ARHGEF4, GM2A, PDCL3, NNMT, ENTPD3, NDP, LAMC2, COG2, TMC5, MCC, TCTN2, KLF11, MUC5B, SEMA6C, GBX2, LRRC38,
CHTOP, DAB2, STRADA, RBPMS, RSAD1, COL4A6, UHRF2, CLDN11, TEP1, SBF2, FZD4, APPL2, ABI3BP, TCIM, TXNIP, PLXNA2, ESYT1, DNM3, LGALS3, LMNB1, GPR161, PRAC1, DMKN, ACTR1B, GALNT6,
ERBB3, ASB1, EFR3B, THYN1, ASB9, ARMC9, ANPEP, F2RL1, FCHSD2, GNG11, TNFRSF19, WDR5B, LRRC20, CXCL1, ADGRG1, WARS1, COL9A3, ARHGEF3, MATN2, CETN2, NES, OR5T2, TMCC3, CNTNAP3B, TSPAN13,
DUSP5, FBXL7, PTK7, SLC29A4, EFNB1, SH3BGRL, CXCL8, TRIB1, RNF213, ATF6B, SLC45A1, HPGD, ZNF236, ITGB4, GATD3, APEH, TGFBR2, CDC42BPB, ANXA2, TIMELESS, BTN3A2, KLF5, CTNNBIP1, OAT, NIPSNAP2,
FAM107A, CASQ1, MCM7, TFF1, VPS35L, DUSP4, AKR1A1, RIPK2, PPARGC1B, MVP, PTPN12, FHDC1, CREB3L4, SAMSN1, SLC25A29, IFT140, C1R, FAHD2A, SPDEF, LTBP4, KDR, SORL1, CLSTN1, PIK3R3, CHST2,
SLC16A2, MGAT5, FAIM2, PSD3, PCDH18, MCOLN3, WDR19, IL33, PHC1, TSPAN15, SAMD9L, PLAC1, PLPP4, TRERF1, TBC1D8, B3GNT7, BDH1, COL6A2, CXCL6, SLC40A1, CBX7, PLTP, SERPINB6, HNMT, MT2A,
LOXL4, NIPSNAP3A, LONRF2, IGFBP6, BCL2A1, CSPG4, BMP1, MYLK, GFPT2, SH3PXD2A, CDCA7, KAT14, SYNJ2, EDIL3, FKBP1A, MB21D2, ABHD14B, ATP9B, TCF7L2, ADGRB2, RGL2, PCDH20, BACC1, SLC38A11, PEMT,
CADPS2, OXTR, VARS2, CRELD2, CDK10, MYH15, UBE2D4, DDHD2, SLC5A3, PRSS23, KANK2, IL1RN, GTF2I, FLRT3, ETNK2, JRK, MYH16, SDC2, NACAD, WNT7A, RAPGEF3, IL32, SRSF7, ADARB1, P2RY2,
CAV1, WDR54, TMC7, TUBB4A, DOCK8, IRS1, CUL9, SUOX, SP8, RBM3, PLAU, CNTNAP2, DHRS1, RGS12, OAS2, H1-0, CHAF1B, SDHA, KRT16, TCEAL8, PNMA1, HMGN3, APBB2, TSPAN5, SNN,
ARAP1, CDH11, LFNG, PLEKHG4, ASNS, MAP7D3, CCNA1, DMAC2L, ZNF385B, GRAMD4, RPL12, PFN2, CPNE2, C2orf15, SPTLC3, TSPAN1, RBM12, SRSF1, PKN1, KCNH8, RIN2, PLIN4, ZNF365, TMSB15C, ABLIM2,
GLI3, DLK2, DAPL1, SNRK, FAM111B, TUBB3, TNS3, CDKN2B, SHMT1, MT1X, C1QTNF1, CABLES1, EPS15, BABAM2, PLCD4, KIF13B, BTC, LMX1A, SDC3, EEIG2, SERPIND1, OSTF1, NDUFS2, BTN3A3, SPC24,
PTPRA, RNF182, HSD3B7, PLCH2, PLXNA4, IL1B, LGALS3BP, MMP1, DNMT1, PYROXD2, TOP1MT, PODXL, TBCK, SPG11, PRG2, NTSR1, RASSF2, PEG10, VPS26B, KIF12, TP53I3, TRIM46, GALNT12, IDH1, STING1,
PTX3, IVNS1ABP, FERMT1, ANKRD22, TMTC4, ZNF185, DPP4, KLF6, PRPF40B, GPER1, MYO1D, MAP2K6, CNPY4, MBNL3, AFAP1, TM7SF3, ZBTB8A, SH3TC2, DOP1B, RAB27B, TDP1, ZCCHC9, IDH2, B3GALNT1, PRPF38B,
CCN3, CCDC91, CORO1A, TRANK1, COPG2, IL23A, HDAC6, ARL4C, TNFAIP3, SPATA13, SPOCK1, PARP12, FBXO32, KSR1, SHANK2, GLIPR2, PLEKHG5, NEU2, SOX9, COL4A5, ARPIN-AP3S2, GLCE, GATA3, GNG2, DENND2A,
DUSP22, TLE5, ERICH5, LANCL2, EIF2D, TSEN2, MAP3K5, IQGAP3, GRAMD1B, CDCA7L, TNNC1, KIAA1614, FSBP, TUBA1A, CNIH3, ABCA13, SIDT1, EPHA1, IFI44L, RAP2A, MARCHF1, SH3BP2, TP53BP1, FARP1, KRT15,
FSTL4, PRKCH, AKNA, CPE, CRYBG1, VAT1, METAP1, POC1B-GALNT4, AP1G2, PHC2, IFIT1, COL1A1, IL15, HERC2, NTHL1, NUDT2, GGACT, EPHB6, FAM43A, SRSF3, IRS2, SOX13, LYPD6, HMGA2, MPP7,
EPHX2, COQ7, SHFL, METTL24, HEATR6, BHLHE40, PLD2, OPRL1, PBXIP1, RBFOX2, CUL4B, IGSF9, PBX1, DHRS2, ABHD14A, NOX5, CFAP20DC, ACE, C7orf57, PITPNC1, ADAMTS20, PPP4R1, TENM4, AGPAT4, CXCL5,
WLS, MYRF, BBS2, NAP1L3, TM4SF1, ACOX2, ZNF362, CMBL, GK, HNRNPF, DUSP6, DTX3L, THG1L, TWF2, PRMT2, SHISA3, BCLAF1, FER, DRC4, NEGR1, STARD3NL, STEAP1, ITPR3, INTS3, GNB4,
TFCP2, OPLAH, ESRRG, ZNF385D, NXT2, FLOT1, SLC25A3, TRDMT1, HOXB3, FZD1, COL6A3, AGR2, FSD1, ANO1, ABRAXAS1, STEAP2, ANOS1, OSBPL6, SMARCE1, SPRED1, HES2, ERAP2, GTF3C6, GLYCTK, F2R,
SHISA2, TMEM14B, EML1, HAS3, KIAA1549L, IL4R, LNX1, AP2B1, RAB40B, TNFRSF21, CACNB3, FOXA2, FOXL1, ATP2C2, VPS52, FGFBP1, SLC38A2, LXN, STX7, MRPL16, HAS2, ACSS2, BECN1, CD24, OCIAD2,
KLF13, ITGA4, CDK14, AFAP1L1, FBXL2, DNPEP, HNRNPC, HSPG2, SEMA3F, UBE2QL1, PIK3C2B, LIF, DNAH2, ALDH1A3, DPF3, RNF144A, KDM1B, LIX1L, MTHFD1, NANOS1, TIMP4, ITGA2, FAM131B, SCNN1G, PKHD1,
SEPTIN6, GLYAT, EML2, PTGES, DIO3, MT1F, FBN1, ABLIM3, TCEA3, LRRC34, MTURN, DNAJC15, CYFIP2, PRDM11, ACAD10, PJA1, CD59, MAGEA2B, RTEL1, FAM107B, OSGEP, TP53I11, GSDME, PYGB, GPAT3,
ATP8B3, COQ2, FAM168A, SLITRK6, GANAB, HSPA5, LRRC45, NGEF, GJB2, BRINP2, MAGED1, FN1, RIMS3, PAPSS2, SVIL, COL5A2, TUBB6, IKZF2, HSPA2, SSTR5, KCNJ11, RPS6KA1, GPM6A, ARL4A, GMDS,
CELSR1, ARSJ, HCLS1, LANCL1, SRGAP2, PCNA, ASS1, PHACTR3, LAPTM4B, SYT12, SHANK3, OSBP2, CRY1, C1D, GAL3ST4, TMEM53, IRAK1BP1, SPRY4, PER2, BEX3, ANTXR2, TLN2, NAPEPLD, NPY1R, ADAM8,
FST, UNG, PRDM8, MAST4, UNC13D, OAS1, RBM7, SEMA4B, FLII, MEF2C, GSTZ1, TNFAIP8, DSPP, THRA, PTPN2, BCAS3, PARM1, CLMP, KIAA0040, OGDHL, ULK1, WDR11, PTPRN2, AAAS, MIPEP,
BBS9, KSR2, C12orf75, SERPINB5, GLT8D2, PDLIM1, USP18, SNX16, ADAMTS15, DPYD, MLPH, FOXP1, IFI30, TMEM254, ATP2B4, AP5S1, HSD17B2, LRRC3, MSL3, CNTNAP1, IFT122, EMP1, TFPI2, SASH1, SRSF2,
RASL11A, MCM3, GPX1, RIPPLY3, CORO2A, MX1, MSI2, SNX9, SULF2, EFEMP1, PDHB, FUT8, SPTAN1, TMSB4X, FCGR2B, PALMD, RBL2, LCN2, ACOT9, TNIK, SOX21, MINDY4, SLC37A4, VSTM5, MIS18A,
PTGS2, CLPB, DNAH1, SCARA5, DGAT2, UBE2E3, KDELR3, LGR6, IL27RA, SLFN11, RPE65, SCNN1D, ICMT, SPRY1, OLFML2A, AOX1, PODXL2, TNFRSF11A, NOTCH3, IL17RD, DTX4, IMPACT, TNS1, NTNG2, ITPRIP,
FAM169A, LOC102724560, CTHRC1, PLCD1, ZNF608, BICRAL, ANXA6, APOC1, ITGB8, EPGN, GSN, N4BP2, REPS2, LRIG1, IL31RA, LRATD1, HLCS, ANKS6, INTS7, POU2F2, TRABD2B, TRIM65, GNG7, SARS2, IDH3B,
FAM222A, PDCD6, GPR153, COL2A1, UXT, PAPSS1, H3-3B, S100A14, PTPRU, CEACAM6, PLEKHN1, KIFAP3, COL13A1, HOXB6, WNT7B, ANKRD50, FBN2, ALPK1, TMEM237, CD9, TPPP, PRR27, CCDC57, ST3GAL1, MPP3,
APOL6, CCDC69, NREP, IL37, KIAA1217, PRKCSH, CHST10, CTPS2, DPYSL3, EXOSC10, MOB3B, PARP10, TMEM14A, MAP4K4, COG4, TIAM1, SMARCA1, NCAPG, CEMIP, PLPP3, DENND2B, WWTR1, PLAT, ADAM19, PIP5K1B,
TUBB, MPRIP, MUC5AC, YLPM1, IFT46, KBTBD3, UBAC1, PAG1, CARMIL1, TAF9, DOCK4, PAQR8, SERPINB2, TNFSF15, ACER3, ZNF784, MED12, CREB5, LAMA4, C1QL3, BPHL, TBC1D1, IFIT5, DDX39B, RFC2,
SAMD5, SYTL2, NECTIN1, DPYSL2, IGFBP5, HEPHL1, PHGDH, SLC44A1, LAMP3, TMEM61, TAS2R19, OBSCN, DTWD2, PAPOLB, IFT27, ARHGDIB, JUP, TMEM44, ANAPC15, APH1B, IGFBP4, YBEY, BTN3A1, GLUL, LPAR3,
LMO4, FAM110C, PPARG, DISP2, TMEM45B, DHTKD1, LYPD1, ONECUT3, MTMR11, NEFL, SYTL1, EML6, MTCL1, NPTX1, ADAMTSL3, STARD10, CD83, VASH2, HSD17B11, DNAJC22, ESM1, CAMK2B, CAPN5, KIF24, SNX10,
APOBEC3B, CDH15, MAPRE2, STEAP4, BCL7A, ZNF512B, HIVEP3, SIPA1L1, PRICKLE1, RASSF8, PTGR3, CXCL2, LRRK1, EHF, SVIP, ANGPTL7, MYO7B, LRATD2, QARS1, VIM, ARHGEF6, IFT22, KCNMA1, H6PD, THSD4,
PPA2, EFNB2, LOXL2, IL33R, JAK2, MUSTN1, KHDRBS1, KIAA1549, TTC3, ERAP1, SSBP3, POLE, SMYD2, TMEM98, IFT70B, STK11IP, ATG16L1, LRRN2, CC2D2A, TCAF1, ADGRF4, PLCXD3, LPIN2, PLXNA1, PERP,
ABCG1, TMEM200C, IL13RA2, SOX4, TSPEAR, PIGV, ANKH, C14orf132, CMPK2, PALM3, RBM47, TSPOAP1, HIVEP2, NLRC5, SPATS2L, EPHA5, HMBS, GKN2, GNPAT, ROBO4, ACOXL, PRAME, ARL15, CYP27A1, MAGED2,
INSYN2B, VASH1, ACOD1, PTK2B, RBM14-RBM4, PDE4B, ALDH5A1, SYT16, ABTB1, PTGFR, GPR17, APOBEC3C, SEPTIN10, B3GALT5, NFKBIA, PLA2G4A, PIGC, GPR4, KLHL7, HTRA1, SYNE2, CS, SEMA3A, HMGN2, KPTN,
SIPA1L2, HOXB13, CSRNP3, NDRG3, CUX1, FMNL3, SACK1A, UFSP2, LAMA5, NCKAP5, FREM1, CHD3, SERPINB7, PCLAF, RGS2, KCNB1, GLIS3, SERPINB1, CLIP2, COL5A1, GRPR, CARS2, RBFA, TMEM14C, ANKRD30B,
GABBR2, JCAD, CXCL3, LZTFL1, KCTD15, SCGB1D1, PCMTD1

Study: GSE48812
